Organism: Homo sapiens
Source: Enrichr library L1000 Kinase and GPCR Perturbations
Set type: genes differentially expressed after knockdown, knockout, mutation or overexpression of the named gene
Resource: https://clue.io/

Up-regulated or higher (300):
PGP, EMX1, LINC00597, ALAS1, IFT54, TLX2, PITPNA, CNNM4, HOOK2, PDZD7, SNTG2, CUL4A, COLQ, ZNF701, NRDE2, ZNF3, GFOD2, RPA4, SIGLEC8, FCN2, INPP4A, NYX, ARL2BP, SENP5, FCGR1A,
NBR2, GPR132, H4C2, STXBP5L, MRPL41, BTC, WNT6, ZNF419, BPNT1, SLC7A4, RANBP10, CDKN2A-AS1, KIF16B, GOLGA8G, GPT, PTH1R, TICAM1, ZNF335, MAGEC3, N4BP1, RBM26, TTBK2, OTOF, SUPT7L, ZC4H2,
GRIK3, EBLN2, FAM224A, TRMO, GSDMB, SNX6, JAK3, KIF26B, KAZN, RAB11FIP2, TTI2, SPATA6L, GPR32, IL4R, SDHB, RNF24, H4C7, B3GALT5, CCDC25, RGS7, MED9, REPS1, ELL, CEP162, FSCN2,
UBQLN3, ARFGEF2, TBC1D30, MRPS12, CACNA1E, ZNF343, NPPC, MLLT1, ICOSLG, FBXO41, NPFF, VAV2, HOXB8, ASAP1-IT1, EIF2B5, MEAK7, ACOXL, ZNF778, CCT8L2, KIAA1614, LRRC36, RAP1GAP, ALOXE3, ADAMTSL2, NRG1,
ZNF221, ZNF749, KIAA0319, UCP1, FHIP2B, ABCA2, CCDC87, GPR157, PLEKHA6, ABCA11P, RAD17, CTDSPL, CHRNE, FUT3, NOP14-AS1, VPS53, THBS3, MARK2, PODNL1, EFCAB14, SSTR3, NXPE4, TMEM127, CDX1, BAG5,
CYP1A2, WRNIP1, NLRP3, CXCL2, KLHL18, SLC3A2, NUDC, CEP41, EFNB1, DOCK6, USP34, TIAL1, HTR1B, LOC100294145, PACS1, PDPK1, TCEA2, PCK2, EPM2A, NEK11, KIT, PLCB3, GCC1, FAM215A, GPR173,
WDR25, MOGAT2, UBE2Q1, HARS2, ZBTB7A, CMKLR2, SLC25A42, DLX4, ZNF446, SLC8A1, MLLT11, TRADD, CNDP2, SH3BP2, CSNK1E, USP22, COASY, KAT2A, CLSPN, SP3P, SLC25A12, PYGO1, DYM, BRAP, MBD1,
ZNF205-AS1, LRRN2, CACNG5, PTPN1, ZNF667, PHF20L1, STARD5, FRMD4B, H4C6, TSC22D3, NOS3, BIN3-IT1, CYRIB, PCDH11X, IGF2-AS, OMG, RNF8, SAA3P, MYBBP1A, ZNF473, BTBD18, CMA1, TSR3, SOX1, ABCD2,
TRPA1, SCIN, GARNL3, FBXW10B, CFAP44, FLII, ADAR, NDOR1, XIAP, CTSD, WWC1, DKFZP434C153, SLC38A7, CDC14A, CHRNA4, SPR, MAP3K12, APC2, PDCD6, B9D2, SLC34A1, RBMXL2, PFN1, BNIP1, FOLR3,
IL25, BCKDK, FETUB, MZF1, LOC100130354, SQSTM1, SMR3A, ATP6V1C1, CA7, TIPARP, BAIAP2L2, PRX, IL1B, DLG1, FGF18, CLCN6, DHX34, DUS2, IQCK, USB1, COX10, RUNX1, ZNF688, JHY, VHL,
TNP2, CNGA1, MYO7B, ACOT11, SLC25A4, NEUROG3, TRPV5, TP53AIP1, DHDDS, ZNF839, TTC22, OMP, PTGDR, ASIP, TK2, S100A6, MROH9, SMG7-AS1, USP2, PLA2R1, CACNG2, ADAP1, CC2D1A, FAM182A, WDR55,
OR1E1, VPS45, TSGA10, NFKB2, MCCC1, OR2H1, AARS1, CHD2, SLC12A9, RPP38, BRME1, PLEKHG3, TTLL5, NEU3, PTGER1, VPS50, IMP4, R3HCC1L, CLUH, URB1, WFS1, TRIM15, ADAM30, PCDHB8, PFKFB2

Down-regulated or lower (300):
ABCD1, ACTB, ADAM20, ADAM3A, ADAM5, ALG6, AMELY, ANAPC15, ARR3, ARSB, BLTP3B, BLVRA, BNIP3, BTD, C3orf36, CA14, CACNA1I, CAPN10, CAT, CBL, CCDC57, CCNA2, CCNB2, CCNH, CD320,
CD40LG, CDC25C, CDC5L, CDH20, CDK1, CDK13, CDK19, CDK5R1, CHRM2, CHRNB3, CINP, CLCN1, CNGB3, COPB2, COX8A, CREBBP, CREBZF, CRTAP, CRYBA4, CRYGC, CRYGD, CT55, DAB1, DCC, DDOST,
DMC1, DPF3, DPY19L1, EFCAB6, EFR3B, ELK1, EPHA3, ERBB3, ESPN, EYA3, FAABTP, FAM149B1, FAM182B, FAM76A, FBXO21, FBXO24, FGF22, FGF23, FRS2, FSHR, GABRA3, GABRG3, GDNF, GGA2, GJA8,
GLP1R, GLRA2, GMEB1, GNAT1, GNB5, GNL3LP1, GPX5, GRID2, GRK2, GRM8, GRTP1, GTF2A2, GTPBP8, GYPB, H2BC13, HCRT, HDAC6, HEXA, HEXA-AS1, HFE, HLA-DOA, HLA-DPA1, HLA-DRA, HLA-DRB1, HNF4A,
HOXA2, HOXA4, HOXD13, HS3ST3B1, HTR1E, HTR3B, HTR5A, HTR7P1, HUWE1, IFNA10, IFNA2, IFNA4, IFNA6, IGF1R, IGHG1, IGHV5-78, IL17A, IL3, IL4, IMPG2, IRS4, ITGAE, KCNA10, KCNA2, KCNA4,
KCNJ9, KIR2DS3, KLHDC2, KLK15, KRT38, LBR, LENEP, LGALS14, LINC00474, LLGL1, LOC100130331, LOC100130741, LOC100131298, LOC100287483, LOC100507164, LOC51145, LOC646934, LOC730227, LOC80054, LRAT, LYZL6, MAPK8IP1, MASP1, MIF, MKRN3,
MKS1, MMP16, MNAT1, MOS, MRE11, MRPL48, MTMR8, MUSK, NAGLU, NCAPG2, NCAPH2, NECTIN1, NKX6-1, NOS1, NPY2R, NR6A1, NRF1, NRG2, NRIP1, NRL, NUCB2, NUDT13, NUP188, NUP54, OCLM,
ONECUT1, OPRM1, OR10C1, OR1F2P, OR2B6, OR5I1, OR7C1, OTUD7B, PACC1, PAFAH1B3, PAX3, PBOV1, PCDHA2, PCDHA5, PCNA, PDE11A, PDS5A, PF4V1, PHF8, PIGO, PKLR, PLA2G2E, PLA2G3, PLD1, PLOD3,
PNPLA2, POU3F1, PPEF2, PPP1R2C, PPY2P, PRAMEF11, PRPS1L1, PRR3, PYGL, RABL6, RALA, RASGRF1, RASSF8, RBMX, RBP3, RDH8, REG1CP, REST, RFC3, RHEB, ROM1, RPL13A, RPL21, RPL23AP53, RPL32,
RPL36A, RPLP1, RPS10, RPS14, RPS19, RPS24, RPS27, RPS8, RRAGA, RUNX2, RXFP3, S1PR2, SAP30L, SCNN1G, SEC22A, SEMA4G, SLC18A1, SLC25A40, SLC39A9, SLC41A3, SMARCC1, SMC4, SNRPA1, SNTB1, SNU13,
SNX13, SOX2, SOX30, SPACA1, SPART, SPATA31C2, SRSF1, SRSF10, ST8SIA5, STAG2, STEAP1B, STMN1, SZRD1, TACR1, TAF6L, TBX10, TBX6, TCL6, TEF, TFAP4, TIMELESS, TIMP1, TMCO1, TMEM212, TMPRSS15,
TRAV8-3, TRD, TRGV5, TRIM48, TRPM3, TRPM8, TSPAN6, TSPY1, TUB, TYW1, UFM1, USP19, USP49, WASHC5, WNT16, YY2, ZC3H13, ZCCHC4, ZIC4, ZKSCAN3, ZNF197, ZNF208, ZNF257, ZNF280B, ZNF484

Gene set: NR2F2 knockdown 96h A375
